Cinacalcet_HepG2/C3A
Homo sapiens, Harmonizome dataset Tahoe Therapeutics Tahoe 100M Perturbation Atlas

Cinacalcet perturbation in HepG2/C3A cell line (Tahoe Therapeutics)

Set type: drug perturbation
Association: gene-drug perturbation associations by differential expression of gene following drug perturbation
Measurement: gene expression by RNA-seq

Increased expression (100):
FN1, SPTBN1, FNDC3B, ERRFI1, DSPP, C3, PEG3, SERPINE1, HSP90AB1, ROBO1, SAMD4A, EEF2, HIVEP2, AFDN, PCBP2, VEGFA, P4HA1, MBNL2, SESTD1, RALGAPA2, PTPRM, PLOD2, DDIT4, DLC1, TNS1,
IGF2BP2, DTNA, MYH9, EML4, ITPR2, ADAM9, TF, WDFY2, SORL1, DST, PTTG1IP, RERE, VPS54, NEDD9, APLP2, GMDS, IGF2, A2M, MAML2, MBNL1, CRY1, UBA6, MAP4K4, RUNX1, HSPD1,
TMEM123, MACF1, FHIP1A, RPL3, PLIN2, EPB41L2, INSIG2, RPS6KA3, ARHGAP26, MAN1A1, AHR, PDLIM5, EHBP1, LRRTM4, TRIO, WWC2, EIF3A, PICALM, MAGI2, NRIP1, PLEKHA1, USP34, USP6NL, EEF1A1, ELL2,
SOD2, KDM7A, ASPH, MYO1B, DSCAM, ATP1A4, RB1CC1, TBC1D8, ARRDC3, MYO6, APOB, MSI2, KDM6A, GLS2, ATP1B1, NFE2L1, ADGRG6, ACTR3, ARHGAP9, PCGF5, GK, GPAM, FBF1, ARHGAP12, DIP2B

Decreased expression (100):
MT2A TPT1 GAPDH TIMP1 IGFBP1 RPL11 RPLP1 RPS6 RPS24 APOA2 RPL37A FTL RPS19 RPL23 RPS8 RPL35A RPL31 RPLP2 TMSB10 RPS12 RPL34 RPL26 GPC3 RPS21 RPS29
RPS27A DHRS2 RPS3 RPS13 RPL38 RPL12 RPL5 RPS23 RPS10 RPS14 SERPINA1 TNFSF14 RPL32 RPL9 RPS16 ITGA2 RPL19 RPS25 RPL7A ACTG1 RPLP0 RPL28 RPL36 GNAS RPL27
S100A9 RPL10A EIF1 PTMA ISG15 RPS15 RPL37 RACK1 RRBP1 ANKRD1 RPL8 RPL17-C18orf32 RPL30 AMBP IER3 HSP90B1 EGR1 APOC1 PLCB1 RPL7 RPS17 B2M CCL20 ATP5F1E RPS5
ID1 RPL35 RPS20 LOC112694756 NAP1L1 ETFB MARCKS LCN2 RPL36A YWHAB APOA1 RPL18 SLC16A3 S100P EIF5B TM4SF1 FOXP1 SCD IFITM1 RPS27 H3-3B BCL2L1 HNRNPH1 RPS11 ATF4
